Organism: Homo sapiens
Source: Enrichr library RNAseq Automatic GEO Signatures Human
Set type: genes differentially expressed between conditions of a GEO RNA-seq study

Up-regulated or higher (250):
RP11-507E23.1, DNAJC25-GNG10, IFITM10, TUBA1C, CENPN, STAC, UPP1, FAM20A, AC002398.9, CYCS, PTGS1, LY6G6E, GOLM1, OST4, CDC42EP3, STAC3, GZF1, TAGLN2, COL8A2, NEU4, NIBAN2, RP11-139K1.2, BAG3, CLU, MAP1A,
MTRF1L, SMIM11B, PARVB, C1QB, MED26, CAVIN2, SH3PXD2B, SNIP1, CTTN, TIMP1, PDSS1, LRPAP1, HIF1A, PLIN2, NRGN, EHD3, MMP19, TUBB1, CETP, TCN2, CKS2, C1QC, HSPA5, S100A6, MAP2K6,
TMEM150B, TRIM7, GNAQ, SPHK1, KLHL2, ICAM1, SULT1A4, GNG5, SUB1, HLX, CTDSPL, ITGA2B, CSF1, BSCL2, SIAE, EGF, SH2B2, RGS17P1, CD163, RGS17, SLC36A1, FOSL1, EIF1AX, PRKAR2B, GNA15,
TBXA2R, LHFPL2, AGAP9, SYNC, PNPLA8, SMOX, ETS2, ADAMTSL4, SMIM3, SPARC, LY6G6F, CD63, NAT8B, TFG, LTBP1, ANTKMT, PDE2A, VIL1, LRRFIP2, ID1, MPP1, ELOVL7, MYL9, TREML1, HRH2,
AGFG1, INPP5A, MT-ATP8, ARF4, S100A4, TRMT6, TUBB6, ABLIM3, RAB20, MPIG6B, RGL1, RAB1A, CLEC4G, RARA, GP1BB, EXT1, GRINA, APOBEC3B, ALOX12, MTURN, PGD, CEBPB, CCNE1, PPARG, CD151,
TIMM10, MRC1, RNF138, RHOBTB1, SEMA6B, VPS9D1, ZBTB43, UBE2J1, QSOX1, PCSK6, LILRB4, SULT1A1, RIT1, GNG11, MATCAP1, MXD1, TMEM40, SH2D4A, ALOX5, MAOB, SYN1, SYN2, C2, CABP5, ELOC,
BEX3, ASPH, TUBA8, KPTN, SAMD14, FAM156B, PPBP, ITGB3, IL1RAP, RAB13, NME1-NME2, MAPK14, MORF4L2, SLC24A3, LRRC59, NFKBIE, SERF2, AC007325.4, SPX, SDC4, ZC3H12A, NCF1, SPI1, IGFBP2, MLKL,
ARID5A, UBE2D1, ATP6V0C, PROS1, COL6A3, TXN, IL27, AHR, RELT, MCOLN1, UBE2A, SOCS3, MAP3K6, CTSA, YWHAH, EXOC6, GAS2L1, RNASE6, AKAP19, ICAM5, TSPAN9, PF4, MKNK1, CHMP4BP1, KCNK5,
GPX1, NDUFAF3, SNAI1, TIMP4, SELP, RAB32, BCL3, ACVRL1, H1-2, KBTBD8, CREG1, FAH, SH3BGRL2, SLCO4A1, GSN, PSMD12, LDLR, CTD-2369P2.12, RETN, ESAM, DBN1, ITGB5, WASF1, LACTB, RAB5IF,
CMTM5, CCNA1, MLXIPL, SLC16A1, PNPLA6, RBPJ, RAB6B, GLA, H2AJ, SAMSN1, PLBD1, GP1BA, S100A10, STAB1, DDX39A, TAX1BP3, CLEC1B, C1QA, PKHD1L1, PHACTR1, SIAH1, NECTIN2, RHEBP2, POR, FAXDC2

Down-regulated or lower (250):
A2M, ABCA13, ABCB1, ABLIM1, AC013264.1, ADAMTS1, ADAMTS10, ADGRG1, ADGRG5, AGAP1, AKR1C3, AL034550.1, ALDH1A1, AMIGO1, AMOT, ANGEL1, ANKH, ANKRD20A5P, ANKRD36, ANKRD36C, APBA2, APOBEC3D, ARHGEF9, ARK2C, ATP8A1,
ATP8B2, AUTS2, B3GAT1, B3GNT7, BACH2, BCL11B, BCL2, BCL9L, BCORP1, BLOC1S5-TXNDC5, BRPF3, BTG1P1, BTN3A1, C1orf21, C1QTNF3-AMACR, C3, C5orf63, CACNA2D2, CCDC88C, CD244, CD247, CD40LG, CEP78, CHD6, CHI3L1,
CHIC1, CHIT1, CHST12, CLEC2D, CLIC5, CLSTN3, CLUHP3, CNR2, COL13A1, COL6A2, COLGALT2, CROCC2, CTSF, CYFIP2, CYP4F22, DLG5, DMPK, DMWD, DNM1P47, DOCK3, DOCK9, DST, DYRK2, E2F3P1, ELOVL6,
EPHA4, ERBB2, ERG, EVL, FAAHP1, FAM231D, FAT4, FCRL6, FEZ1, FMNL3, FRMPD3, GARRE1, GCSAM, GK5, GLCCI1, GOLGA2P10, GOLGA2P7, GOLGA7B, GOLGA8B, GPM6B, HERC2, HIVEP2, HLA-DOA, IGFBP3, IGHV1OR15-1,
IGKV2-24, IKZF2, IKZF3, IL18RAP, IL2RB, IL5RA, IL7R, INPP4A, ITGAL, ITK, JADE2, JAKMIP2, KCNA3, KIF19, KIF5C, KIR3DL2, KLF12, KLRB1, KLRC4-KLRK1, KLRD1, KLRF1, KLRG1, KMT2A, KRT17P8, KRT72,
KRT73, LGR6, LLGL2, LPAL2, LRRC37A17P, LY9, MACF1, MDN1, MID2, MLLT6, MPRIP, MRTFB, MYBL1, NCAM1, NCR1, NCR3, NEFL, NEO1, NFATC2, NLRC3, NMUR1, NR3C2, NSG1, OBSCN, OLFM1,
OSBPL7, OXNAD1, P2RY8, PARP15, PATJ, PCDH1, PDGFD, PDZD4, PER3, PHC1, PHC1P1, PHLDB2, PILRB, PLCH2, PLCXD2, PLEKHA1, PLEKHF1, PPP1R16B, PPP2R2B, PTCH1, PTGDR, PTGDR2, PTGDS, PTPN13, PTPN4,
PZP, PZP2P, RAB37, RASA4, RASA4B, RASAL3, RASGRF2, RASGRP1, RBL2, RCAN2, RORA, RP11-1094M14.8, RP11-294C11.4, RP11-402J7.2, RP11-514P8.6, RP11-686D22.10, RP11-693N9.2, RUNX3, SARM1, SATB1, SCML4, SEMA4C, SETBP1, SH2D1B, SIDT1,
SLAMF1, SLC2A3P1, SLC4A4, SLFN12L, SLFN13, SNED1, SOX13, SPEF2, SPON2, STAG3L5P, STARD9, STAT4, STMN3, SYNE1, SYNE2, SYNRG, SYTL1, SYTL2, TBX21, TCF7, TENM1, TET1, TFDP2, TIFAB, TLE2,
TNRC6C, TRABD2A, TRAF5, TRAPPC10, TRBJ1-4, TRDC, TRDV2, TRGV9, TRIB2, TRIM32, TRIM74, TSPAN32, TXK, VPS13A, XCL1, XYLT1, YPEL1, ZBTB4, ZCCHC18, ZFYVE28, ZNF248, ZNF507, ZNF80, ZNF831, ZSWIM5

Set: Pbmc Patients Agvhd Allohsct GSE131897 1
Study: GSE131897
